BRD-K62810658_-666_HEPG2_6.0_h_10.0_um
Homo sapiens, Harmonizome dataset LINCS L1000 CMAP Signatures of Differentially Expressed Genes for Small Molecules

Set type: small molecule perturbation
Association: gene-small molecule associations by differential expression of gene following small molecule perturbation
Measurement: gene expression by L1000 assay

Increased expression (21):
SORL1, AMIGO2, MAP7, CPT1A, CXCL12, 1060P11.3, SPON1, ISOC1, SLC24A3, LMO3, TOB1, ASCL1, CEBPA, TUSC3, TPD52L1, SCD, ENPP1, EPB41L4B, WFDC1, DNAJC12, INSR

Decreased expression (54):
- PHLDA2 (pleckstrin homology like domain family A member 2)
- PTX3 (pentraxin 3)
- EREG (epiregulin)
- CFI (complement factor I)
- BST2 (bone marrow stromal cell antigen 2)
- CCNA1 (cyclin A1)
- SST (somatostatin)
- AKAP12 (A-kinase anchoring protein 12)
- FXYD2 (FXYD domain containing ion transport regulator 2)
- SLC16A3 (solute carrier family 16 member 3)
- TNFRSF12A (TNF receptor superfamily member 12A)
- EMP1 (epithelial membrane protein 1)
- KCTD12 (potassium channel tetramerization domain containing 12)
- DUSP6 (dual specificity phosphatase 6)
- F2RL1 (F2R like trypsin receptor 1)
- SERPINE1 (serpin family E member 1)
- TCIM (transcriptional and immune response regulator)
- SERPINB1 (serpin family B member 1)
- EGR1 (early growth response 1)
- MSX1 (msh homeobox 1)
- MX1 (MX dynamin like GTPase 1)
- LEF1 (lymphoid enhancer binding factor 1)
- PPP1R15A (protein phosphatase 1 regulatory subunit 15A)
- IER3 (immediate early response 3)
- TPM4 (tropomyosin 4)
- MT1E (metallothionein 1E)
- PTGS1 (prostaglandin-endoperoxide synthase 1)
- XIST (X inactive specific transcript)
- UGCG (UDP-glucose ceramide glucosyltransferase)
- AREG (amphiregulin)
- CXCL14 (C-X-C motif chemokine ligand 14)
- NAV2 (neuron navigator 2)
- PDLIM4 (PDZ and LIM domain 4)
- SPRY2 (sprouty RTK signaling antagonist 2)
- AQP3 (aquaporin 3 (Gill blood group))
- DKK1 (dickkopf Wnt signaling pathway inhibitor 1)
- CXCL1 (C-X-C motif chemokine ligand 1)
- TNFSF10 (TNF superfamily member 10)
- GABRP (gamma-aminobutyric acid type A receptor subunit pi)
- CX3CL1 (C-X3-C motif chemokine ligand 1)
- INPP1 (inositol polyphosphate-1-phosphatase)
- F3 (coagulation factor III, tissue factor)
- CXCL8 (C-X-C motif chemokine ligand 8)
- SERPINB2 (serpin family B member 2)
- IFI44L (interferon induced protein 44 like)
- STX1A (syntaxin 1A)
- FOSL1 (FOS like 1, AP-1 transcription factor subunit)
- CCL20 (C-C motif chemokine ligand 20)
- MAFF (MAF bZIP transcription factor F)
- TM4SF1 (transmembrane 4 L six family member 1)
- STK17A (serine/threonine kinase 17a)
- ICAM1 (intercellular adhesion molecule 1)
- RNF167 (ring finger protein 167)
- PHLDA1 (pleckstrin homology like domain family A member 1)
